Gene set: Primary Trophoblast Term Placenta GSE73016 1
Species: Homo sapiens
Database: Enrichr library RNAseq Automatic GEO Signatures Human
Study: GSE73016
Set type: genes differentially expressed between conditions of a GEO RNA-seq study

Up-regulated or higher (250):
AAMP, ADAM17, ADPRS, AFG3L2, AMOTL2, ANLN, ANO6, ARG2, ARHGAP11A, ARHGAP21, ARL4C, ARL6IP1, ATAD2, ATP1A1, ATP1B3, ATP2A2, ATP6V1D, B4GALT5, BAG1, BARD1, BIRC3, BLM, BRAP, BYSL, C1QBP,
C3orf52, CACNA2D2, CATSPERG, CAVIN1, CCL3L3, CCNB2, CCNE2, CCT2, CDC25A, CDC45, CDC6, CDCA5, CDCA8, CDH1, CDT1, CENPO, CENPU, CEP55, CHST11, CLSPN, CMIP, CNN3, COBL, COXFA4L3, CTNNAL1,
CYLD, DCBLD1, DEK, DENND3, DGKD, DHX15, DKC1, DNAJC9, DNPEP, DNTTIP2, DPH2, DRAM1, DSG2, DTL, DUSP14, DUSP5, E2F1, E2F2, E2F7, ECT2, EGFL8, EIF3D, EIF3M, ELOVL2, ESCO2,
ESPL1, ETS2, EXO1, EZH2, FEN1, FRAS1, G3BP1, GALNT11, GCLM, GINS2, GINS3, GNPTAB, GPATCH4, GRHL3, GTF3C4, H2AZ1, HEATR1, HMGA1, HROB, IFNGR2, INPP1, IPO4, IPO5, IRF6, ITGA6,
JARID2, KANK1, KHDRBS3, KIF18A, KIF23, KIFC1, KPLCE, KPNA2, KPNB1, LBH, LDHA, LGI2, LIMA1, LMCD1, LRATD2, LSM11, MAD2L1, MAP2K1, MAP4K4, MARCKSL1, MARVELD3, MCM3, MCM5, MCM6, MCM7,
MDFI, METTL8, MPC2, MRTO4, MSI2, MYBL2, MYOF, NANOS1, NAP1L1, NCAPH, NDFIP2, NFKB1, NOP56, NSD2, NSUN2, NUDCD1, NUDT15, NUP210, NUP88, NUSAP1, OAT, OXSR1, PA2G4, PBDC1, PCNA,
PGRMC1, PI4K2A, PISD, PITPNB, PKMYT1, PLK4, PLXNA2, POLE, POLR1B, PPP4R1, PRC1, PRDX2, PRKCI, PRMT1, PRRG4, PSMC3IP, PSMD11, PSMD12, PTMS, PTPRJ, PXN, QSER1, RACGAP1, RAD23B, RAD51,
RAD54L, RCC1, RECQL4, RGS12, RLIG1, RNF19B, RP11-424C20.2, RPL13A, RPL26, RPS20, RPS3, RPS6, RPS8, RPS9, RRAS2, S1PR2, SERBP1, SERPINB8, SETD1A, SETX, SFN, SHCBP1, SIK3, SKA3, SLC16A2,
SLC27A2, SLC37A3, SLC6A6, SLC9A7, SMARCD1, SMC4, SPRR3, SRSF4, STIL, STMN1, SUN1, SYS1, SYTL4, TACC3, TBL1X, TCOF1, TENT4A, TICRR, TLCD3A, TLK2, TMEM265, TMEM87A, TNFRSF10A, TNFRSF12A, TOPBP1,
TPT1, TRIM35, TRNT1, TSPAN3, TTK, TUBB4B, TYMS, UBASH3B, UBE2E1, UHRF1, UNG, UPF3B, UTP6, UXS1, VCP, WDR76, WHRN, WLS, WSB1, XRN2, YBX3, YWHAQ, ZNF496, ZNF622, ZWINT

Down-regulated or lower (250):
TIMMDC1, RAB15, MRPS21, USP40, CPM, H2BC21, CGB3, NDRG3, TMEM254, SDC1, GET1, HPS1, EXOC4, SLC25A45, C1orf115, HSD3B1, LRRC37A3, ELMO1, SIDT2, ZMYND8, DEDD, RALGAPA2, GDF15, TGFBR3, FNDC3A,
HEMK1, IDH1, SUMF2, SLC24A1, HLF, RBMS2, MST1, MGST2, CALM3, ATP13A2, FDPS, NRBF2, NHERF1, HSD17B4, HSD17B7, CDKAL1, ZFAT, NOS3, TTC7B, CLMB, VPS13B, EZHIP, MAN1C1, KMT2C, RGL2,
SLC19A3, PTPA, SH3TC2, SVEP1, MCCC1, HOPX, GABPB2, DENND10, SPIRE2, ZNF91, ANKRD26, PLEKHG1, MINDY1, THOC7, PPARD, NHLRC3, TPRXL, MTMR4, ZFP62, RPGRIP1, COG5, LTAP1, IFI6, MPPE1, NIPSNAP1,
LGALS13, TBX20, LGALS14, POT1, QPRT, MED12L, PRKACA, NAGK, GLTP, CGA, STRA6, MYL9, SEPTIN6, NCMAP, OCIAD1, CTSA, GNPDA1, ENOSF1, SYMPK, INTS3, HSDL1, CSF2RB, DHCR7, ERVW-1, SLC5A6,
GRN, HSPB1, CYB5D2, NDUFB3, FER1L4, AMDHD2, IFT20, DENND1A, HSD17B1, ATP7A, BCAP29, IGDCC4, PSG3, BMF, MPV17, HEATR5A, PSG5, INTS8, ATM, TDRKH, ATP6AP1, PGPEP1, TMEM106B, ACOX3, SCARB2,
ILK, NRDC, CYP11A1, REEP5, MC1R, GPT2, SIN3B, SKAP2, ZNF292, UCK2, GSE1, KPNA6, CSF3R, AMZ2, MFSD1, LAMP1, APBB3, PAQR7, PSG6, OCEL1, AGPAT1, MYLK3, HS1BP3, MAPK9, GALT,
FAM168A, PSG9, STYXL1, TMEM179B, S100A7, DHRS12, OTOGL, TCTA, SLC6A2, ENG, NDUFA7, UBR1, TAFAZZIN, PSG4, INHA, MCTS1, IQGAP2, MIGA1, ZNF441, MVK, LZTR1, FAM120A, ADGRL3, CABIN1, TMEM94,
TCL1B, FAM135A, UBTF, GIGYF1, GADD45G, BIN2, DPEP2, MRPL15, POLI, ABHD3, POGLUT3, HMGN3, TPP1, MSMO1, ADAMTS6, MMAB, DSN1, ZSCAN30, DAB2, SPG21, PLS1, OVGP1, CTSD, PRKCZ, MAP4K2,
ZNF552, MDH1, PMVK, NR2F6, OMA1, DEPP1, GNE, TBC1D5, TDP2, GBA1, MIB1, MVD, TRIM66, H1-2, HES2, OPHN1, ACSS2, ANKRD9, INPP5F, NFS1, SLC30A2, RUSF1, PIGF, TBCD, ERVV-1,
RNF135, RDH11, AC005176.2, HSD3BP2, ALOX5, CTSL, ABHD12, ST6GALNAC2, TRAPPC6A, CCNDBP1, AGAP1, JADE2, C22orf46P, PCM1, RP11-415I12.2, HECTD4, CLIC3, OBSL1, CEBPA, HSPA8, PTPN21, SCPEP1, FHDC1, ATOSA, CISH
